# CPC018 MCF7 24H-vorinostat-10.0

Organism: Homo sapiens
Source: Enrichr library LINCS L1000 Chem Pert
Set type: genes differentially expressed after treatment with a drug or compound
Resource: https://clue.io/

Up-regulated or higher (204):
ABCC3, ABCC6, ABCF3, ABHD2, ACLY, ACO2, ACOT9, ACOX3, ADAM17, ADAM23, ADCYAP1, ADIPOR1, AKR7A2, AKT1, ALDH3A2, ALDH7A1, AOX1, AP1S2, APIP, APLNR, APLP1, APOE, APOOL, ARHGAP12, ARHGAP28,
ARID1A, ARID4B, ARL4C, ARMH3, ASS1, ATP5MJ, ATP6V0A2, AURKA, B4GALT3, BAIAP3, BAP1, BATF, BEST2, BMAL1, BNIP3, C10orf95, C1QA, C1QB, C2CD2L, CA12, CA5BP1, CACNA1D, CALU, CAMK2B, CAPN1,
CARD8, CASQ2, CBX1, CCDC144A, CCKBR, CCL19, CCNA1, CCNA2, CCND2, CD300A, CD3E, CD44, CDKN2A, CDKN2D, CEP68, CFH, CHERP, CHIT1, CLU, CMPK1, CNPPD1, CNTNAP2, COL1A1, COPS7B, COPS8,
CPNE3, CPNE6, CREBL2, CRH, CRISP1, CRYGB, CRYGC, CTNNA1, CXCR6, CYP39A1, DBH, DCTD, DDX52, DHRS12, DICER1, DLGAP1, DMTN, DPH5, DPM2, DPT, DSG2, DST, DSTNP2, DTL, DUSP22,
EDNRA, EI24, ELK1, EN2, ENSA, EPOR, EPS8L1, ERBB3, ESR2, ETV2, FRS2, FSHB, G6PC2, GALR2, GHR, GK, GNAI3, GOLGB1, GRK6, GRM1, GSC2, GTF2E2, GTF2H3, GYPA, H2AX,
HAB1, HBS1L, HIGD1B, HLA-F-AS1, HNF4A, HNRNPF, IDUA, IFT122, IGF1R, IGHM, IL6ST, IRS1, ITGA2, KAT2B, KATNA1, KCNF1, KDM6A, KLHL35, KRAS, KRIT1, LIG3, LIMCH1, LINC00115, LMF2, MARF1,
MIA2, MPC2, MXI1, NAXD, NEU2, NFIB, NOP14-AS1, NOTCH1, NOX4, NPAS2, NR2F6, NUDT7, OGFRL1, PAGR1, PGAP6, PKP3, PLPBP, PLS1, PLXND1, PMVK, PNP, PPIG, PPP1R3D, PPP2R3B, PPP6R1,
PROM1, PRPF18, PTK2B, PTPN12, PTPRC, PTPRF, RAB3GAP2, RAD50, RAP2A, RASA1, RIPOR1, RMC1, SLC27A3, SNX6, SPP1, STUM, TAF1A, TAF7L, TEDC2, TLR5, TMEM156, VCAM1, XIST, XK, ZNF91,
ZWILCH, ZWINT, ZXDB, ZXDC

Down-regulated or lower (222):
NPRL3, DPP6, CYSLTR2, STK38, FBXO11, BCL6, FRZB, ARHGAP25, ANKHD1, CCHCR1, GABRA5, ADGRE3, CD207, ATP2C1, ZPBP, ALDOC, FGFR2, AASDHPPT, AMD1, CD244, CD3G, PXMP2, GABRR2, CES3, ASMT,
BTN3A1, ADCY2, CSPG5, GK, ZSCAN16, FKBP1A, TRAPPC6A, PRR15L, CLCA1, RFX5, TOP2A, HLA-DRA, ATP5MG, ZZEF1, FRAT2, GPR25, CCNT2, SPTAN1, JPT2, ARID4B, ADCY1, CYP1A1, MYO1F, FGF18, CDC14A,
ACTR5, TMCO1, GPATCH3, BABAM2, CD4, ATP6V1D, DNAJC4, DDX43, EIF1, DCAKD, ADAM5, ANXA5, CD44, ADRB3, ZRSR2, GUCY1A2, DBN1, ASB8, ANKLE2, LAGE3, CAPN2, ARHGEF12, ATP2A3, DCAF8, MOG,
DVL2, TAF6, CDH18, URI1, DSP, ANKRD27, CD80, ASAH1, P2RY13, VAV3, NOSIP, FRMPD1, GCNT1, UTP25, CACNG2, USP14, GLRX3, RAB11B, AARS1, ZC2HC1C, SHB, DDR1, BLK, FERMT2, FUBP1,
ZSCAN12, AP1M2, ASB1, ACTR2, POP4, TCERG1, ARL6IP4, GORASP2, CROCC, FPGT, BAZ2A, POLR1HASP, AFF1, HLA-DMA, NALF2, PCM1, APPBP2, ATP9A, GAPDH, GOSR1, PSME2, DUSP4, DSCC1, ITSN2, LRCH1,
PLK1, EED, ASPN, GNPAT, ARL2BP, COL5A1, CHD4, NENF, GTF2A2, BSPRY, APC2, TCF12, CXCR1, COA1, CIRBP, JMJD6, GABPA, DEGS1, ARAP2, MNAT1, CASP10, KBTBD2, HROB, CD84, ACTB,
ADD3, FAM171A1, ASGR1, ARMC8, DNAJA2, CD47, RPN1, CD7, CGA, GMIP, LINC01565, GPR161, ADGRB1, UBE2L6, DAXX, LYRM1, GGCX, NR3C1, CTSE, ZYX, B3GALT1, GLOD4, CHD3, RAC2, LSM14A,
PRDX6, ZNF839, BMP3, DUSP3, APAF1, C7, DBP, CHD7, POLD4, ELK4, DNAJB5, ATXN7L1, OXCT1, ARHGAP35, CLINT1, ZNF84, FAM13A, ELMO1, APOBEC3G, TLN2, ZNRF4, CDKL5, AGER, ZNF93, BMP5,
DIPK2B, BAHD1, GRM4, CEP57, NCK2, EFCAB14, APEH, DIMT1, STAT5B, BMP4, FBRS, BLCAP, GFI1B, ZNHIT1, AGK, SMNDC1, CXCL2, AKAP13, FBLN2, MYL9, ZNF768, NPAS2
